Organism: Homo sapiens
Source: Enrichr library Gene Perturbations from GEO
Set type: genes differentially expressed after knockdown, knockout, mutation or overexpression of the named gene
Resource: http://www.ncbi.nlm.nih.gov/geo/

Up-regulated or higher (297):
DTX3L, IFI6, SLC25A43, ANGPTL4, PDIA4, SP110, TP53INP1, CFAP45, H2AC7, SNCAIP-AS3, WDR88, OAS3, LYLDT1, SHROOM2, ATP10D, MCL1, DDIT3, STX3, ITGB3, ZBTB32, COXFA4L3, CLIP1, SERPINB8, DMBT1, PLEKHA1,
B3GNT5, IPMK, LARP6, DCBLD2, AGO4, PCDH7, ANKRD46, PGM2L1, DDX60, ANKRD30A, FGF2, ATP6V1G1, CLDN4, RND3, IFFO2, CXCL8, NUAK2, IRF7, MAP2K3, PRRG4, STC2, CXCL2, SERPINE1, PARP9, GCNT3,
NGF, IL1A, CSF2, ARID5A, MYZAP, FICD, TDRD7, TVP23C, AMIGO2, ERAP1, MAPK6, NCEH1, PTX3, BDKRB1, LBH, SUCO, KDM7A, BEX2, ZFP2, CITED4, ACSL4, SAMD4A, PPM1K, GBP3, TECRL,
RTN4, TAGLN, ACTG2, PHLPP2, TMBIM1, F3, OASL, TNFAIP3, HERC6, KRT34, MAP2K1, JAG1, TNIP3, ENC1, CPA4, SPINK1, BTN3A1, PDCD1LG2, TRIM23, RAB21, ABLIM3, RETREG1, MESD, TOR1B, IFNA8,
ACTA2, TMEM154, TINAGL1, ANKRD1, SQSTM1, CXCL1, DKK1, FBXO30, GLIPR1L1, TLR4, DHTKD1, GEM, PTPRE, CSRP1, B4GALT6, CCDC116, LONRF1, DUSP5, RTCA, PHLDA2, ZYX, ZNFX1, RELB, KRT17, IFI44,
RCAN1, CDCP1, ARHGAP6, ISG15, RASGRP1, ACTN3, KRT33A, DENND1B, SAMD9L, PANX1, EXOC6B, TVP23B, SLC31A2, RIGI, H3C14, ANTXR2, SLC35D2, EHD1, GBP1, FGF1, CNN1, TNFAIP1, TMEM140, ZC3H12C, SCCPDH,
IL7R, BIRC3, FRMD5, AMZ1, TNFRSF10A, CCDC68, DDAH1, NT5E, NCOA7, DHX58, PDLIM7, SHFL, LCN2, SLC13A3, S1PR1, GADD45A, TXNRD1, UBFD1, CYYR1, SEC13, LAMB4, CCND1, TAP1, GLS, IFI27,
BIRC2, GATM, LOC283454, CFB, ACTA1, ETV5, ITGA2, KRT80, DUSP4, PSME1, STX11, CXCL3, NEU1, LOC101929450, MSMO1, ACMSD, UCA1, MXD1, IRF9, CCL5, KRT7, MAFF, GPR137B, DNAAF4, C11orf96,
DDX60L, IER3, LIPH, UNC5B, CPEB3, KLF10, GCNT2, PPARG, ZNF669, TLR3, STAT1, RNF19B, PHLDA1, TGFA, PRB1, NEURL3, SRXN1, FABP5, C20orf202, CREB5, NFKBIE, BCAR3, PLK3, ARL5B, DNAJB9,
MCU, GFPT1, TRIB3, IL6, PMAIP1, FOSL1, SLC15A3, IL4R, DAW1, PVR, TNFRSF12A, EPHB2, IL1B, BDKRB2, IL11, MRGPRD, HKDC1, M1AP, SHOC2, ANKRD37, RRAGD, UBE2QL1, PINLYP, IFIH1, OAS1,
KCNK18, THBD, KBTBD8, TMEM87B, NEDD9, ITGA5, LOC643549, CLDN1, USP18, HSPA5, ISG20, SLC37A1, SPRY2, IFIT3, TPTE2, PTGS2, MANF, ENTPD7, PPP1R15A, XBP1, NKAPL, FBXW10B, MX1, IL7, NUP58,
EIF2AK2, PARP12, LOC284244, CCL22, GDF15, TRIM47, PPP1R3B, CREBRF, CSF2RA, EPHA2, NFE2L3, DOP1B, UBE2N, MACO1, TPK1, HINT3, SDF2L1, H2AC19, ATF3, TMEM9B, ERO1B, TCN1

Down-regulated or lower (303):
A2M, ADAM2, ADAM9, ADGRL3, AHSA2P, ALDH1A1, ALPP, ANO3, ANXA10, APOLD1, ARL6IP6, ARRDC4, ASIC1, ASZ1, ATG16L2, ATP6V0E2-AS1, ATP6V1G3, BMF, BRME1, C15orf40, C5, CABCOCO1, CABLES1, CALML4, CAND2,
CARMN, CBLN2, CCDC14, CCDC74B, CCDC80, CCL7, CCNE2, CD247, CDCA7, CDCA7L, CDKN2C, CDKN2D, CES1P1, CHAF1B, CHP1, COL1A1, COL8A2, COL9A3, CRB1, CRISPLD1, CRNDE, CRYZ, CTNNBIP1, CTTNBP2, CXXC4,
DANCR, DAND5, DBIL5P, DCN, DDIT4L, DGCR8, DHRS4-AS1, DMAC2L, DNAAF1, DPY19L1P1, DPY19L2P4, DSPP, DUT, E2F2, E2F8, EBLN2, EFHC1, EGR1, EGR2, ELL3, ENO1-AS1, EPB41L4A-AS2, F2R, FAM111B, FAM156A,
FAM215A, FAM9A, FGF10, FGF14-AS2, FGFBP3, FLG, FOS, FSTL1, GABPB1-AS1, GABRE, GALNT13, GAP43, GAS1, GLI1, GNAZ, GNRH1, GPM6B, GPR87, GUSBP5, HAPLN1, HAUS1, HCFC1R1, HES1, HEY1, HLF,
HMGB2, HMGN2P46, HMGN5, HOXA7, HOXB5, HPGD, HSD17B4, HSPB2, HSPB3, HYKK, ID2, IGFLR1, IGSF10, INTS6-AS1, ITPRID2, KAT14, KCNIP3, KCNJ2, KCTD12, KIF5C, KLF3-AS1, KLHL1, KLRG2, KREMEN2, LGSN,
LHX2, LHX4-AS1, LINC00052, LINC00115, LINC01089, LINC01116, LINC01410, LMCD1, LMO1, LOC100130654, LOC100130924, LOC100132661, LOC100147773, LOC101927765, LOC101928673, LOC257396, LOC554207, LOC642236, LOC730101, LUZP2, LY75, LYPD5, MANEA, MAP10, MAS1,
MAT2B, MCM6, ME3, MELTF-AS1, MGC12916, MIR100HG, MIR17HG, MIR29B2CHG, MIR503HG, MMP13, MRTFB, MST1, MUC19, MYB, MYL10, MYOT, NANOS1, NEAT1, NEFH, NFE2, NIFK-AS1, NME4, NPNT, NPY1R, NREP,
NTAQ1, NUDT9P1, NXPH1, NXT2, OGDHL, OGG1, OR2L13, PAGE2B, PAN2, PCDHGB7, PCNA, PCSK1, PCYOX1L, PDE1A, PDGFRB, PDGFRL, PI4K2B, PIN4, PKIA, PLCD4, PLCXD3, POLA1, POTED, PPDPFL, PPM1N,
PPP1R3C, PPP1R3E, PPP2R2B, PRIM1, PRKCB, PRR16, PRRT2, PRTFDC1, PSIP1, PSMA8, PTGER2, PTGR2, PURPL, RAD54L, RAET1E-AS1, RBP1, RDM1, RELL1, RFPL1S, RFX2, RFX6, RFXAP, RGCC, RHOV, RMI1,
RMI2, ROM1, RPRM, RXFP1, RYR3, SAA1, SAMD13, SAPCD1, SCEL, SEC31B, SELENBP1, SERTM1, SETBP1, SFI1, SGCE, SI, SLC25A32, SLC47A2, SLC5A7, SLC9C1, SLCO1C1, SLCO5A1, SLITRK6, SMC1A, SNHG21,
SNORA70, SNORD22, SPACA6, SPAG8, SSU72, STK33, STON1, STYXL2, SV2B, SYCP2, SYTL5, TAFA4, TARID, TAS2R50, TCAM1P, TGM1, TGM5, TK1, TMEFF2, TMEM107, TMEM147-AS1, TMEM230, TMEM35B, TMEM64, TMEM80,
TMPRSS5, TMSB15A, TNFRSF11B, TNFRSF25, TNNC1, TNNT1, TPRG1, TRAF3IP2-AS1, TRAK2, TRIM52-AS1, TRIM6, TSNAXIP1, TTC21A, TTTY4C, TTTY7, TXNDC16, TYMS, TYMSOS, UBE2E3, UPF3A, VBP1, VCX3A, WHAMMP3, ZBED2, ZFHX4,
ZNF354C, ZNF521, ZNF692

Set: NASP Control = siRNA inhibition vs. Treatment = overexpression human GSE14972 sample 1547
Study: GSE14972
